Organism: Rattus norvegicus
Source: Enrichr library TG GATES 2020
Set type: genes differentially expressed in rat or human cells and tissues after a compound
Resource: https://toxico.nibiohn.go.jp/english/

Genes (53):
- Ildr2 (immunoglobulin-like domain containing receptor 2)
- Fat1 (FAT atypical cadherin 1)
- Erg28 (ergosterol biosynthesis 28 homolog)
- Kmt2e (lysine methyltransferase 2E)
- Abhd3 (abhydrolase domain containing 3, phospholipase)
- Ccdc77 (coiled-coil domain containing 77)
- Chd1 (chromodomain helicase DNA binding protein 1)
- Ash1l (ASH1 like histone lysine methyltransferase)
- Cyyr1 (cysteine and tyrosine rich 1)
- Npas2 (neuronal PAS domain protein 2)
- Zfhx3 (zinc finger homeobox 3)
- Hycc2 (hyccin PI4KA lipid kinase complex subunit 2)
- Prkab1 (protein kinase AMP-activated non-catalytic subunit beta 1)
- Pbsn (probasin)
- Mmd2 (monocyte to macrophage differentiation-associated 2)
- Parp14 (poly (ADP-ribose) polymerase family, member 14)
- Pcdh18 (protocadherin 18)
- Mvd (mevalonate diphosphate decarboxylase)
- Lrp1 (LDL receptor related protein 1)
- Nufip2 (nuclear FMR1 interacting protein 2)
- Fbxw8 (F-box and WD repeat domain containing 8)
- Pabpn1 (poly(A) binding protein, nuclear 1)
- LOC102555400
- Nav2 (neuron navigator 2)
- Gadd45a (growth arrest and DNA-damage-inducible, alpha)
- Sv2b (synaptic vesicle glycoprotein 2b)
- Srrm2 (serine/arginine repetitive matrix 2)
- Fgf1 (fibroblast growth factor 1)
- Hmgcr (3-hydroxy-3-methylglutaryl-CoA reductase)
- Slc27a5 (solute carrier family 27 member 5)
- Hamp (hepcidin antimicrobial peptide)
- Cyp7a1 (cytochrome P450 family 7 subfamily A member 1)
- Onecut2 (one cut homeobox 2)
- Rgs4 (regulator of G-protein signaling 4)
- Gldc (glycine decarboxylase)
- Rbm39 (RNA binding motif protein 39)
- Herc1 (HECT and RLD domain containing E3 ubiquitin protein ligase family member 1)
- Setd5 (SET domain containing 5)
- Creg1 (cellular repressor of E1A-stimulated genes 1)
- Rassf4 (Ras association domain family member 4)
- Atp11a (ATPase phospholipid transporting 11A)
- Chd7 (chromodomain helicase DNA binding protein 7)
- Paip1 (poly(A) binding protein interacting protein 1)
- Cxcl1 (C-X-C motif chemokine ligand 1)
- Ipo13 (importin 13)
- Plekha1 (pleckstrin homology domain containing A1)
- Fmo5 (flavin containing dimethylaniline monoxygenase 5)
- Myc (MYC proto-oncogene, bHLH transcription factor)
- LOC100912093
- Chd1l (chromodomain helicase DNA binding protein 1-like)
- Eppk1 (epiplakin 1)
- Plxna2 (plexin A2)
- Slc10a2 (solute carrier family 10 member 2)

Set: 9hr famotidine
